# OA-10-AB96_0.1uM

Organism: Homo sapiens
Source: Harmonizome dataset NIBR DRUG-seq U2OS MoA Box Gene Expression Profiles
Set type: drug perturbation
Association: gene-drug perturbation associations by differential expression of gene following drug perturbation
Measurement: gene expression by RNA-seq

Dose=0.1uM, (2S)-4-methyl-2-[[4-phenyl-2-(sulfanylmethyl)butanoyl]amino]pentanamide, Collagenase Inhibitors targeting MMP11, MMP14, MMP15, MMP16, MMP17, MMP19, MMP23A, MMP20, MMP27, MMP28, MMP21 (Novartis, 146680956)

Increased expression (8):
RPS18 UBE2C TMEM258 NCAPD2 RPL18A SPATC1L RHOG ZNF740

Link: https://pubchem.ncbi.nlm.nih.gov/compound/146680956
